Gene set: Genes Changed In Pons Of 18 Week Old Atxn 1 154Q/2Q KI Mice Treated With ASO Vs Vehicle GSE114674
Species: Mus musculus
Database: Enrichr library HDSigDB Mouse 2021
Study: GSE114674
Set type: gene signatures collected for Huntington's disease research
Resource: https://www.hdinhd.org/

Genes (29):
- Apod (apolipoprotein D)
- Cab39l (calcium binding protein 39-like)
- Cartpt (CART prepropeptide)
- Cdkn1c (cyclin dependent kinase inhibitor 1C)
- Chrna7 (cholinergic receptor, nicotinic, alpha polypeptide 7)
- Cntn5 (contactin 5)
- Dcc (DCC netrin 1 receptor)
- Dchs2 (dachsous cadherin related 2)
- Dok6 (docking protein 6)
- Fat3 (FAT atypical cadherin 3)
- Ggh (gamma-glutamyl hydrolase)
- Gpam (glycerol-3-phosphate acyltransferase, mitochondrial)
- Gpr26 (G protein-coupled receptor 26)
- Kif5a (kinesin family member 5A)
- Lix1 (limb and CNS expressed 1)
- Lmx1a (LIM homeobox transcription factor 1 alpha)
- Ncan (neurocan)
- Nectin1 (nectin cell adhesion molecule 1)
- Ngef (neuronal guanine nucleotide exchange factor)
- Nptx2 (neuronal pentraxin 2)
- Nqo1 (NAD(P)H dehydrogenase, quinone 1)
- Oprm1 (opioid receptor, mu 1)
- Plpp3 (phospholipid phosphatase 3)
- Rhpn2 (rhophilin, Rho GTPase binding protein 2)
- Shc3 (src homology 2 domain-containing transforming protein C3)
- Slc6a6 (solute carrier family 6 (neurotransmitter transporter, taurine), member 6)
- Tenm2 (teneurin transmembrane protein 2)
- Vip (vasoactive intestinal polypeptide)
- Wdr72 (WD repeat domain 72)
